GSE137818_3_v_7_brca2_mouse
Mus musculus (genes given as human orthologs), Harmonizome dataset RummaGEO Gene Perturbation Signatures

mouse 4t1 parental (brca wt) untreated bulk rna seq rep strain balbc/j breast brca wt cell line tumor model vs mouse 4t1 brca2 ko immunotherapy treated bulk rna seq rep strain balbc/j breast cell line tumor model (RummaGEO, )

Study: GSE137818
Link: https://rummageo.com/term-search?q=GSE137818
Set type: gene perturbation
Association: gene-gene perturbation associations by differential expression of genes across RNA-seq samples from NCBI GEO
Measurement: gene expression by RNA-seq

Increased expression (856):
ABCC5, ABI3, ABI3BP, ABTB2, ACACB, ACCS, ACIN1, ACKR5, ACSL6, ACTN2, ADAM11, ADAM23, ADAM28, ADAMDEC1, ADAMTS10, ADAP2, ADCK5, ADCY5, ADGRF4, ADGRG3, ADORA3, AFG2B, AGBL3, AGO4, AIM2,
AK7, AKAP8, ALDH5A1, ALKBH1, ALPL, AMER1, AMH, AMOTL1, ANK1, ANK3, ANKRD10, ANKRD22, ANKRD23, ANO9, ANTXRL, ANXA9, AOC2, AP1M2, APOL6, ARGLU1, ARHGAP20, ARHGAP27, ARHGAP30, ARHGAP33, ARHGAP39,
ARHGEF10, ARHGEF16, ARHGEF33, ARHGEF37, ARHGEF6, ARID3A, ASAP3, ASB13, ASB14, ASB2, ASPA, ATG16L2, ATG9B, ATOSA, ATP13A1, ATP6V1B1, ATP8A1, B3GNT8, B4GALNT3, B4GALT4, BAHCC1, BCL7A, BID, BIN2, BLACAT1,
BLTP2, BLTP3A, BMAL2, BNIP5, BOC, BPIFB2, BRWD1, BTN2A2, C10orf62, C12orf60, C19orf12, C1orf159, C1orf162, C1orf210, C1S, C20orf202, C2CD2, C2orf68, C4orf54, C5orf22, C6orf141, C9orf152, CABLES2, CACNB4, CACNG4,
CAMK1G, CAMK4, CAMSAP3, CAMTA1, CAPN15, CAPN3, CAPRIN2, CARD9, CARNS1, CARS2, CASZ1, CATSPER2, CATSPERD, CBLC, CCAR2, CCDC134, CCDC141, CCDC142, CCDC171, CCDC77, CCDC88B, CCL25, CCL5, CCND2, CCNL2,
CCR8, CD226, CD46, CD7, CD8A, CD8B, CDC25A, CDC42EP5, CDCP1, CDH15, CDH23, CDS1, CELF5, CELSR2, CEP112, CEP63, CERS6, CFAP69, CFAP96, CFAP97D2, CFB, CGN, CHD5, CHIC1, CIB3,
CIITA, CIMIP2B, CLASRP, CLDN3, CLDN4, CLDN7, CLINT1, CMTM8, CNTN1, CNTRL, COBL, COL11A2, COL26A1, COL9A3, COQ2, CORO7, CORT, CRACD, CRYBA4, CRYBG1, CSF2, CSTL1, CTRL, CTSW, CWH43,
CYB5R5, CYP21A2, CYRIA, CYTH4, DCBLD1, DCLRE1C, DCTD, DDB2, DDHD1, DDI2, DEFB135, DENND1C, DENND2A, DENND6B, DHX58, DKK1, DLEC1, DLG4, DLL1, DNAAF3, DNAI4, DNHD1, DNMT3B, DOCK10, DOCK5,
DOCK9, DOK3, DOT1L, DPP4, DQX1, DSG2, DSG3, DTX3L, DUSP13A, DYNC2LI1, DYNLT2, ECHDC3, EEIG1, EFCAB3, EFNB1, EFS, EIF2AK2, EIF2AK4, EIF2S3, ELAC1, EPB41L2, EPB41L4A, EPB41L4B, EPCAM, EPHA4,
EPHB6, EPN3, EPPK1, EPS15L1, EPS8L1, EPSTI1, ERCC2, ERICH3, ESRP1, ESRP2, EVI2B, FAM120C, FAM135B, FAM149A, FAM149B1, FAM229B, FAM241B, FAM53A, FANK1, FAT2, FBXO17, FBXW4, FERMT1, FES, FGD2,
FGD3, FGF7, FGFBP1, FHOD1, FMO5, FN3KRP, FNBP4, FOXF1, FOXI3, FOXJ1, FOXN1, FOXO6, FOXRED1, FPGS, FRAS1, FRMD7, FRMPD4, FXYD1, FZD3, GABRP, GAL3ST4, GANC, GARIN3, GBGT1, GCA,
GCFC2, GEMIN5, GFM2, GGT1, GGT6, GIMAP8, GJA4, GLI4, GLYCTK, GMIP, GNL2, GP2, GPC2, GPLD1, GPR162, GPR31, GPR37, GPRASP2, GRAMD1A, GRB7, GRHL1, GRHL2, GRK3, GRK4, GTF2IRD2,
GTPBP8, GZMA, HABP4, HARS2, HAS3, HCK, HELZ2, HERC6, HIGD1C, HIP1R, HLA-DMB, HNRNPH3, HOXA13, HOXD4, HRH2, HSH2D, HUS1, ICAM1, ICE2, IFFO1, IFI35, IFI44L, IFIH1, IFIT2, IFITM5,
IGF2BP1, IGSF9, IKBKB, IKBKE, IL12RB1, IL17RE, IL1A, IL5RA, INSRR, IPCEF1, IRF3, IRF7, IRF9, ISG15, ITCH, ITGA4, ITGA8, ITGAE, ITGAL, ITGB1BP2, ITPRID1, JAG2, JAML, JPH4, KCNAB1,
KCNH4, KCNH7, KCNN1, KCTD18, KHNYN, KIAA0930, KLHDC1, KLHDC8B, KLHL15, KLHL23, KLK10, KLK7, KLK9, KLRK1, KMT5C, KRT14, KRT19, KRT23, KSR2, KYAT1, KYNU, L2HGDH, L3MBTL3, LAMA3, LAMB3,
LAMTOR2, LARGE2, LAS1L, LCA5L, LCAT, LDLRAP1, LENG1, LENG8, LETM2, LETMD1, LGALS9, LGI4, LIF, LIFR, LIMK2, LINGO3, LMNTD2, LMTK3, LNP1, LOC124904660, LRP4, LRRC3, LUC7L, LUC7L3, LY6E,
LYRM9, MAB21L4, MAGED1, MAGEL2, MAJIN, MALT1, MAML2, MAPK10, MAPK13, MAPK9, MARCHF1, MAT2A, MATCAP1, MCTP2, MDFI, MEAK7, MED1, METTL17, METTL3, MID2, MIIP, MISP, MKNK1, MNMIP1, MOB3C,
MPG, MRAS, MROH6, MRTFA, MSANTD2, MSLN, MSN, MSS51, MTCP1, MTFMT, MTHFR, MTHFSD, MTR, MTX3, MX1, MYBPH, MYCL, MYO19, MYO5B, MYO7A, MYRF, NAA16, NBEAL2, NCKAP5L, NCKIPSD,
NCOA5, NDST2, NEB, NECAB3, NECTIN4, NEIL2, NEK4, NEK8, NEXN, NGFR, NHLRC2, NIBAN3, NKAPD1, NKPD1, NLRC5, NMB, NNAT, NOC2L, NOD1, NOD2, NOX3, NPBWR1, NPEPL1, NPFF, NPM2,
NRG4, NSD1, NSMAF, NTPCR, NUAK1, NUP210L, NWD1, NXF1, OAS3, OCEL1, ODF4, OGT, ONECUT3, OPN1SW, OR10C1, OR2H2, OR51G1, OR51S1, OTUD5, OVOL2, P2RX7, P2RY13, P2RY14, P3H4, PABPN1,
PALM, PANX2, PAOX, PAQR5, PARP11, PARP12, PARP14, PARP2, PARP9, PATJ, PAX6, PCED1A, PCF11, PCSK4, PCSK6, PCYT1B, PDE4A, PDE4C, PDZD4, PHF21B, PHLDB2, PHLPP2, PHYKPL, PIGL, PIGR,
PIK3C2B, PIK3CD, PIK3CG, PIPOX, PITPNM2, PITPNM3, PIWIL4, PJA1, PKN1, PLAGL2, PLCB2, PLCD1, PLCH2, PLEKHG4, PLEKHH1, PLEKHS1, PLP1, PLPP5, PLPPR3, PNMA1, PNN, PNPLA7, POLR1B, POLR3E, POU3F3,
PPEF2, PPFIA4, PPIF, PPP1R26, PRAG1, PRDM15, PRICKLE3, PRKCD, PROB1, PROM2, PRP4K, PRPF39, PRSS53, PSD3, PSKH1, PTPN1, PTPN13, PTPRC, PUS3, PUSL1, PWWP2A, PWWP3A, PYGM, QTRT2, RAB36,
RABGGTA, RAD52, RALGPS1, RALGPS2, RAP1GAP2, RASA4, RASGRP1, RASGRP4, RASSF4, RASSF9, RBAK, RBBP8NL, RBM14-RBM4, RBM6, RDH10, REXO4, RFT1, RHBDF1, RHBDF2, RHBDL1, RHNO1, RIGI, RIMBP2, RIN1, RIPK4,
RMND1, RNASE12, RNF114, RNF135, RNF213, RNF215, RNF31, RSKR, RSPH14, RSPO1, RSRP1, RTP4, RUSF1, S100A14, SACK1E, SAMD10, SAMD12, SAMD9L, SAMHD1, SBNO1, SCN3A, SCNN1B, SDC1, SELENOO, SEMA4A,
SEPTIN6, SERPINB5, SERPINF2, SFI1, SFRP5, SFTPC, SFXN2, SGSM1, SH2B2, SH2D4B, SH3RF3, SH3YL1, SHANK1, SHARPIN, SHFL, SHISA2, SHISA7, SHPK, SHROOM1, SIRT7, SIX4, SLA, SLC12A5, SLC13A2, SLC16A9,
SLC17A8, SLC22A17, SLC24A5, SLC25A22, SLC25A27, SLC25A28, SLC25A35, SLC25A37, SLC25A42, SLC25A43, SLC25A45, SLC29A3, SLC2A4, SLC35E2B, SLC37A1, SLC3A1, SLC4A11, SLC4A3, SLC5A5, SLC67A1, SLC6A16, SLC6A20, SLC6A5, SLC6A7, SLC7A3,
SLC7A6OS, SLC9A5, SLCO3A1, SLITRK3, SLTM, SMC1B, SMIM24, SMUG1, SNAI3, SNRNP48, SNRNP70, SORBS3, SOWAHB, SOX12, SOX7, SP100, SPAG1, SPAG6, SPAG8, SPATA20, SPO11, SPOCK2, SPPL2B, SPTBN2, SPX,
SRCIN1, SRPK1, SRRM3, SRSF6, ST6GALNAC2, STAC3, STAMBPL1, STAT1, STAT2, STING1, STKLD1, STX16, STX17, STX1A, STX1B, SUGP2, SUPV3L1, SYNE4, SYNPR, SYT2, SYTL1, TAB3, TACC1, TACR1, TACSTD2,
TAF1C, TASOR, TBC1D2, TBCEL, TBX1, TBX10, TC2N, TCEA2, TCF7L1, TCF7L2, TCIRG1, TDRD12, TDRD7, TEKT2, TENT5B, TEX101, TFEB, TGFBR3L, TGFBRAP1, THEMIS2, TIA1, TIPE3, TLR1, TM6SF2, TMC4,
TMEM116, TMEM121, TMEM121B, TMEM151B, TMEM154, TMEM156, TMEM260, TMEM268, TMEM44, TMEM54, TMEM74B, TMEM8B, TMOD4, TMPRSS4, TNFRSF14, TNFSF13B, TNFSF8, TNK1, TNNI3, TOMM34, TOP6BL, TP53, TPPP3, TRABD2B, TRAFD1,
TRAPPC14, TREML2, TRIM11, TRIM14, TRIM26, TRIM35, TRIM39, TRIM44, TRIM6, TRIM7, TRIM9, TRMT1, TRMU, TRPV3, TRUB1, TSPAN1, TSSK4, TTF1, TTLL10, TTLL11, TYK2, UBA7, UBE2Q2, UBXN11, UGT3A1,
UNCX, USP11, USP18, USP49, VAV1, VAV2, VIP, VPS54, VRK1, VTCN1, VWA3A, WDR17, WDR18, WDR38, WDR86, WNT7A, XAF1, XK, XKRX, XNDC1N, XPNPEP2, YPEL4, ZBTB24, ZBTB48, ZC3H12B,
ZC3H12D, ZC3H7A, ZCCHC7, ZCWPW1, ZDHHC1, ZDHHC18, ZDHHC23, ZFP1, ZFP2, ZFP90, ZFX, ZGPAT, ZIC5, ZKSCAN7, ZMYM3, ZMYND15, ZNF202, ZNF22, ZNF280B, ZNF354C, ZNF397, ZNF518B, ZNF579, ZNF691, ZNF692,
ZNF746, ZNF786, ZNF791, ZNF865, ZNFX1, ZPBP2
